Set: F3
Species: Homo sapiens
Database: Enrichr library LINCS L1000 CRISPR KO Consensus Sigs
Set type: genes differentially expressed after knockdown, knockout, mutation or overexpression of the named gene
Resource: https://maayanlab.cloud/sigcom-lincs/#/Download

Up-regulated or higher (245):
ABCA8, ABCG2, ABLIM1, ADAM10, ADGRG2, ADIRF, AGPS, AHNAK, AKAP12, AKR1C3, ALDH1A1, ALDH1A3, ANXA1, AOC1, AQP1, ARFGEF1, ARHGAP29, ARHGEF3, ARPC1B, ASS1, ATP6V1C1, BAMBI, BAZ1A, BHLHE41, BST2,
BTG2, CALB1, CARD10, CARMIL1, CASP10, CAV1, CAV2, CAVIN3, CCN2, CD200, CD93, CDKN1A, CLDN10, CMAS, CNOT4, COG7, COL14A1, COL15A1, COQ10B, CRYAB, CTTN, CX3CR1, CYBA, CYP4B1, DDX3X,
DEFB1, DHRS2, DKK1, DMAC2L, DNAJB9, DNAJC6, DUSP5, DUSP6, EDN3, EGFL6, EHD3, EIF2S3, ELF1, ELOB, EPCAM, ETNK1, FABP4, FABP5, FADD, FAIM, FCGBP, FEZ1, FGF13, FGFR1, FIS1,
FRMD4B, FXYD3, FZD6, GALNT6, GOLGA8H, GPM6B, GPNMB, GPRC5A, GPX7, GRAMD2B, HERC5, HERC6, HMOX1, HSP90AA1, HSPA1A, HSPB8, HSPD1, HTR2B, IFI16, IFI27, IFI44, IFI44L, IFI6, IFIT1, IFIT2,
IFIT3, IFIT5, IFITM1, IGF1R, IL6ST, INSR, IRF1, IRF9, ISG15, ISG20, ITIH5, JAM3, KCNJ16, KDM6A, KLF2, KLF4, KLHL24, KRT13, KRT14, KRT19, LAMA2, LAMC2, LGALS3, LGALS3BP, LIMS1,
LMCD1, LSM5, LTBP2, MAGEA12, MAGEA3, MAGEA6, MAGED2, MAP1LC3B, MAST4, MCL1, MDK, ME2, MFAP5, MGP, MICB, MNAT1, MSLN, MT1E, MT1F, MT1G, MT1H, MT1HL1, MT1X, MT2A, MTUS1,
MVP, MX1, MX2, MXRA5, NAT1, NFIB, NMI, NMRK1, NPY1R, NR2F2, NT5E, OAS1, OAS2, OAS3, OAT, OGN, OPTN, OSR2, PARP12, PCSK5, PEG3, PLAAT3, PLAAT4, PLAU, PLIN2,
PLLP, PLSCR1, PLTP, PMAIP1, PPP1R16B, PRNP, PSAP, PTGER4, PTGIS, PTHLH, RAB29, RARRES1, REEP5, RELB, RNASET2, RPS26, RPS27L, RSAD2, RTCA, RTP4, S100A10, S100A11, S100P, SAMD9, SERPINA1,
SERPINA5, SGCE, SLC30A1, SLC6A14, SLPI, SMC1A, SNAP25, SNAPC1, SP100, SP110, SPINT2, SPRR3, SPTBN1, SSPN, STK10, STOM, SULT1C2, SYT1, TAC1, TACSTD2, TAP1, TBC1D9, TCN1, TENT5A, TFPI2,
THBD, THBS1, THBS2, THSD7A, TIPARP, TM4SF1, TMT1A, TNFSF10, TRAM1, TRIM22, TRIM38, TSPAN13, TSPAN7, UCHL1, UGCG, UPP1, VAMP8, WFDC2, ZBED2, ZBTB10

Down-regulated or lower (239):
ACACA, ACADVL, ACO1, ACSL1, ACTC1, ACTN1, ADARB1, ADGRA3, AGPAT1, AKR7A2, ALDH3A2, APMAP, APOA2, AR, ARHGEF4, ASGR2, ATP6V1D, AURKB, BAG6, BCAT2, BCL11A, BIRC5, BNIP3, BPHL, C6,
CA14, CAD, CALML3, CALML5, CAMKK2, CBS, CCKBR, CCNB1, CCNB2, CCNF, CD1C, CDHR1, CENPE, CENPF, CHAC1, CHI3L1, CHST2, CIDEA, CIT, CKB, CLC, CNPY3, COL18A1, COQ8A, CPS1,
CPSF1, CRLF1, CSK, CTNNBIP1, CXADR, CYP2A6, CYP2D6, DCK, DCT, DCXR, DDX3Y, DEAF1, DEGS1, DEK, DENND4B, DES, DGCR2, DHCR24, DHCR7, DLGAP5, DNAAF5, DSC1, DSG1, DSP, DUSP2,
DVL1, ECI2, EIF1AY, EIF2AK1, ELN, ENO1, ENO2, ENO3, EPHB2, ERBB3, EREG, ESPL1, ESRP2, ETFB, EXPH5, F12, FADS1, FADS2, FAM168B, FARP1, FASN, FCER1A, FCER2, FLOT1, FOXF1,
FOXM1, FSTL1, GAMT, GGA1, GNMT, GPC1, GPM6A, GPSM2, GSE1, GSTT1, GTF2IRD1, GTSE1, HLA-DPB1, HOMER2, HOPX, HOXB6, HS2ST1, ICMT, IDH2, ILF3, IMPA2, INSIG1, INSM1, IPO9, ITGA2B,
KDM5D, KHK, KIF1B, KIF20A, KLHDC3, KRT1, LBR, LDOC1, LGR5, LIG1, LMNB1, LMNB2, LRBA, LRIG1, LRRC15, LSS, MAOA, MAP3K5, MAP7, MBOAT7, MCM2, MCM6, MEIS2, MIOS, MLPH,
MREG, MS4A1, MT3, MTHFD1, MYBL2, MYCL, NFATC3, NNAT, NPY, NQO2, NT5DC2, NUP188, NVL, PACSIN2, PAFAH1B3, PAK4, PAX6, PBX3, PCP4, PDLIM3, PECR, PFKL, PFKM, PIEZO1, PIMREG,
PKM, PLCB3, PLOD2, PLPP3, PMEL, PMM2, POLD1, POLD2, POLE, POLR2L, PRG2, PSRC1, PTP4A3, RAB17, RAB20, RAB25, RANGAP1, REPIN1, RERE, RGL2, RNF43, RPS4Y1, RTN3, RXRA, SCD,
SDC2, SERPIND1, SIRT3, SLC19A1, SLC27A5, SLC37A4, SLC5A6, SLCO4A1, SLURP1, SMARCA4, SRD5A1, SREBF2, SRP9, SV2A, TARDBP, TECR, TGFB1, TIMM22, TM7SF2, TMEM106C, TMEM123, TMEM158, TMEM38B, TROAP, TRPV6,
TSPAN4, TTC3, TTC38, TUBB4B, TYR, UBL3, USP9Y, WDR7, XRCC6, YKT6, ZBED1, ZBTB18, ZFP36L1, ZNF692
